Organism: Homo sapiens
Source: Enrichr library Proteomics Drug Atlas 2023
Set type: proteins whose abundance changes after treatment with a compound
Resource: https://www.nature.com/articles/s41587-022-01539-0

Up-regulated or higher (146):
ADCY9 AHNAK2 AKAP12 ALPK1 AMZ2 AREG ARHGAP23 ASNS ASTE1 ATF6B AXL B4GALT2 B4GALT5 BACH1 BAHCC1 BCAR3 BCL2L1 BRD10 CANT1 CCN2 CHST12 COL6A6 COXFA4 CPA4 CROCC2
CST6 DENND3 DENND4A F2R F3 FABP6 FAM3A FAN1 FBXO21 FEM1C FGD6 FLNB FLYWCH1 FUT8 GALNT10 GALNT6 GAS6 GHITM GPATCH2L GRPEL2 GTPBP2 H1-0 HIVEP2 ICAM1 IFRD1
ITGA3 ITGA6 ITGB4 JDP2 KDM6B KLF4 LAMB3 LAMC2 LANCL3 LARP6 LATS2 LRRC8B LTO1 MAF1 MAPDA MICAL2 MORC4 MUS81 MVB12B NDUFA11 NDUFA7 NDUFC2 NIBAN1 NRP1 NT5E
NUCKS1 PCK2 PDCD4 PET117 PGGHG PHF13 PLEKHN1 POLH POLR3K PPARD PPP2R3C PSAT1 PTPRU QTGAL RAB30 RAP1GAP RBCK1 RGL3 RHOBTB3 RNF166 ROBO3 RPS4Y1 SDC4 SEMA7A SGMS1
SGSH SHANK2 SLC1A4 SLC20A1 SLC38A2 SLC6A9 SLC7A1 SLC7A5 SLFN5 SMOX SPICE1 SRF STC2 STK33 SUSD2 SYNE3 TACSTD2 TAGLN TFAP2A TGM2 TMEM200A TMEM231 TMEM39B TNFRSF12A TNFRSF6B
TNS4 TOP1MT TRAIP TRERF1 TRIM16 TRMT2B TRO TTN ULBP1 UNC13D UPP1 USP53 VAMP4 VCAN VIM ZDHHC6 ZFYVE28 ZNF268 ZNF276 ZNF532 ZNF672

Down-regulated or lower (147):
- DMAC2 (distal membrane arm assembly component 2)
- SYT7 (synaptotagmin 7)
- THAP4 (THAP domain containing 4)
- FGF2 (fibroblast growth factor 2)
- KLHL12 (kelch like family member 12)
- DGKQ (diacylglycerol kinase theta)
- CCNB1 (cyclin B1)
- MAGEA12 (MAGE family member A12)
- CSNK1G2 (casein kinase 1 gamma 2)
- ZRANB1 (zinc finger RANBP2-type containing 1)
- TMEM51 (transmembrane protein 51)
- YOD1 (YOD1 deubiquitinase)
- LYRM1 (LYR motif containing 1)
- GINS2 (GINS complex subunit 2)
- MYRF (myelin regulatory factor)
- NUCB1 (nucleobindin 1)
- PTPN14 (protein tyrosine phosphatase non-receptor type 14)
- ADPRH (ADP-ribosylarginine hydrolase)
- MAGEA2 (MAGE family member A2)
- RPUSD1 (RNA pseudouridine synthase domain containing 1)
- COQ6 (coenzyme Q6, monooxygenase)
- MGMT (O-6-methylguanine-DNA methyltransferase)
- ZC3H10 (zinc finger CCCH-type containing 10)
- RMDN2 (regulator of microtubule dynamics 2)
- KRT222 (keratin 222)
- ABCA13 (ATP binding cassette subfamily A member 13)
- TRAF5 (TNF receptor associated factor 5)
- ELF3 (E74 like ETS transcription factor 3)
- MOCS3 (molybdenum cofactor synthesis 3)
- PEX7 (peroxisomal biogenesis factor 7)
- TMEM161A (transmembrane protein 161A)
- RIPK4 (receptor interacting serine/threonine kinase 4)
- TUFT1 (tuftelin 1)
- RAB20 (RAB20, member RAS oncogene family)
- GLDC (glycine decarboxylase)
- KITLG (KIT ligand)
- ZFP64 (ZFP64 zinc finger protein)
- BID (BH3 interacting domain death agonist)
- SFXN5 (sideroflexin 5)
- JUN (Jun proto-oncogene, AP-1 transcription factor subunit)
- RFLNB (refilin B)
- INPP5E (inositol polyphosphate-5-phosphatase E)
- PICK1 (protein interacting with PRKCA 1)
- COQ7 (coenzyme Q7, hydroxylase)
- NPW (neuropeptide W)
- SDF4 (stromal cell derived factor 4)
- PDE8A (phosphodiesterase 8A)
- ZKSCAN4 (zinc finger with KRAB and SCAN domains 4)
- ARSK (arylsulfatase family member K)
- PLSCR1 (phospholipid scramblase 1)
- CADPS2 (calcium dependent secretion activator 2)
- UBE2S (ubiquitin conjugating enzyme E2 S)
- BMP4 (bone morphogenetic protein 4)
- DKK1 (dickkopf Wnt signaling pathway inhibitor 1)
- CHCHD4 (coiled-coil-helix-coiled-coil-helix domain containing 4)
- STEAP1 (STEAP family member 1)
- CCNB2 (cyclin B2)
- TTC7A (tetratricopeptide repeat domain 7A)
- NDEL1 (nudE neurodevelopment protein 1 like 1)
- FBXO31 (F-box protein 31)
- SDC1 (syndecan 1)
- CMC1 (C-X9-C motif containing 1)
- FBXL16 (F-box and leucine rich repeat protein 16)
- GMNN (geminin DNA replication inhibitor)
- UBL5 (ubiquitin like 5)
- FDX1 (ferredoxin 1)
- SOX6 (SRY-box transcription factor 6)
- CCDC85B (coiled-coil domain containing 85B)
- ZSCAN20 (zinc finger and SCAN domain containing 20)
- NOVA1 (NOVA alternative splicing regulator 1)
- FBXL17 (F-box and leucine rich repeat protein 17)
- GLG1 (golgi glycoprotein 1)
- ATP5IF1 (ATP synthase inhibitory factor subunit 1)
- ANKRD24 (ankyrin repeat domain 24)
- MTRF1L (mitochondrial translation release factor 1 like)
- METTL18 (methyltransferase 18, RPL3 N3(tau)-histidine)
- SNAPC4 (small nuclear RNA activating complex polypeptide 4)
- ZNF827 (zinc finger protein 827)
- SLC25A39 (solute carrier family 25 member 39)
- ZBTB4 (zinc finger and BTB domain containing 4)
- GNB5 (G protein subunit beta 5)
- KCTD6 (potassium channel tetramerization domain containing 6)
- MOCS2 (molybdenum cofactor synthesis 2)
- IFFO1 (intermediate filament family orphan 1)
- OGDHL (oxoglutarate dehydrogenase L)
- SIVA1 (SIVA1 apoptosis inducing factor)
- ALKBH7 (alkB homolog 7, RNA demethylase)
- LRFN3 (leucine rich repeat and fibronectin type III domain containing 3)
- TOMM40L (translocase of outer mitochondrial membrane 40 like)
- EEF1A1 (eukaryotic translation elongation factor 1 alpha 1)
- CDK10 (cyclin dependent kinase 10)
- CTDNEP1 (CTD nuclear envelope phosphatase 1)
- CPEB4 (cytoplasmic polyadenylation element binding protein 4)
- PRIMPOL (primase and DNA directed polymerase)
- PPP1R14C (protein phosphatase 1 regulatory inhibitor subunit 14C)
- ESRRA (estrogen related receptor alpha)
- XPA (XPA, DNA damage recognition and repair factor)
- CDC34 (cell division cycle 34, ubiquitin conjugating enzyme)
- SLC38A7 (solute carrier family 38 member 7)
- KIAA0513 (KIAA0513)
- SLC26A2 (solute carrier family 26 member 2)
- C1QTNF3 (C1q and TNF related 3)
- GCSH (glycine cleavage system protein H)
- ZNF669 (zinc finger protein 669)
- HSD17B7 (hydroxysteroid 17-beta dehydrogenase 7)
- NRIP1 (nuclear receptor interacting protein 1)
- CCNDBP1 (cyclin D1 binding protein 1)
- KPNA5 (karyopherin subunit alpha 5)
- PLEKHG1 (pleckstrin homology and RhoGEF domain containing G1)
- CYP24A1 (cytochrome P450 family 24 subfamily A member 1)
- DHRS3 (dehydrogenase/reductase 3)
- PTGES (prostaglandin E synthase)
- BOLA3 (bolA family member 3)
- DHCR24 (24-dehydrocholesterol reductase)
- WSB1 (WD repeat and SOCS box containing 1)
- UBE2A (ubiquitin conjugating enzyme E2 A)
- KLHL21 (kelch like family member 21)
- INCENP (inner centromere protein)
- SLC25A46 (solute carrier family 25 member 46)
- FDFT1 (farnesyl-diphosphate farnesyltransferase 1)
- ZNF584 (zinc finger protein 584)
- MED7 (mediator complex subunit 7)
- SKP2 (S-phase kinase associated protein 2)
- SHPRH (SNF2 histone linker PHD RING helicase)
- PCBD1 (pterin-4 alpha-carbinolamine dehydratase 1)
- GALNT13 (polypeptide N-acetylgalactosaminyltransferase 13)
- COPRS (coordinator of PRMT5 and differentiation stimulator)
- AUNIP (aurora kinase A and ninein interacting protein)
- PHLDA3 (pleckstrin homology like domain family A member 3)
- NR4A2 (nuclear receptor subfamily 4 group A member 2)
- KCTD5 (potassium channel tetramerization domain containing 5)
- SHCBP1 (SHC binding and spindle associated 1)
- IP6K2 (inositol hexakisphosphate kinase 2)
- NOP10 (NOP10 ribonucleoprotein)
- COQ5 (coenzyme Q5, methyltransferase)
- VMA12 (vacuolar ATPase assembly factor VMA12)
- SVBP (small vasohibin binding protein)
- SMPD1 (sphingomyelin phosphodiesterase 1)
- TNFSF9 (TNF superfamily member 9)
- MAN1A1 (mannosidase alpha class 1A member 1)
- CEP78 (centrosomal protein 78)
- TRMO (tRNA methyltransferase O)
- ARL6IP1 (ARL6 interacting reticulophagy regulator 1)
- ABCB4 (ATP binding cassette subfamily B member 4)
- HTATIP2 (HIV-1 Tat interactive protein 2)
- SERBP1 (SERPINE1 mRNA binding protein 1)
- APOBEC3D (apolipoprotein B mRNA editing enzyme catalytic subunit 3D)

Gene set: XCT 790
